Organism: Homo sapiens
Source: Enrichr library LINCS L1000 Chem Pert
Set type: genes differentially expressed after treatment with a drug or compound
Resource: https://clue.io/

Up-regulated or higher (112):
A4GALT ACSL5 ADCYAP1 AKAP8L AKR1B1 ANGEL2 APOO AQP1 ARHGEF10 ARHGEF3 ATP2A3 ATP5F1D AURKA BAP1 BATF BCLAF1 BEX4 C11orf71 C5 CACNB2 CALY CCDC59 CCHCR1 CCL25 CCND1
CCND2 CCR9 CD44 CDC45 CENPC CEP104 CFH CGREF1 CHMP4A CLEC16A CMAS CMC2 COL1A1 COL4A3 CSF3R DENR DEXI DICER1 DLGAP4 DNAI2 DPM2 DSG2 DYNC1LI1 EDEM3 ELAC2
ERBB3 ESD EZH1 EZH2 F13B FOXRED2 GBE1 GLI2 GNG5 GRM1 HIGD1B HIGD2A HLF HNF4G HTR5A INVS ITGB1 JPT2 KCNMA1 KLHL26 LAP3 LMO4 MELK MNAT1 MPC2
MPIG6B MSX1 NABP1 NOSIP NR0B1 NR0B2 NR3C1 NREP NT5C ODR4 P4HA2 PKP3 PMAIP1 POU5F1P4 PPP1R12B PRCP PSME4 PTK2B RAB11B RAD50 REG1CP RER1 RHOV RNF167 RNF34
ROBO3 TBC1D1 TCF12 TGFB2 TJAP1 TRAPPC11 UBQLN2 UTP14A VWA7 WASHC3 ZNF329 ZNF512B

Down-regulated or lower (156):
AAK1 AASDHPPT ABCC8 ACOT13 ACTB ADAM10 ADAM5 ADCY2 ADGRB3 ADSS2 AGK AGPAT4 ALMS1 ALPG AMD1 ANKRD2 AOAH AP1S1 AP3S2 APAF1 APLNR APMAP APPBP2 ARF1 ARHGAP25
ARHGDIB ARHGEF40 ARTN ASB1 ASS1 ATP2A3 ATP6V0A2 ATP6V1D ATXN7L1 BCKDHB BDH1 BHLHE40 BID BTN3A1 C2 C2CD2 CACNA1I CACNB1 CALM1 CAPNS1 CAPRIN2 CARMIL1 CASK CASKIN2 CCDC33
CCDC85B CCL18 CCL5 CD40 CD55 CD84 CD86 CDC14A CDC14B CDC16 CDH18 CDK10 CDK9 CES3 CHIC2 CHKA CLEC5A CLN3 CNOT7 CNTNAP1 COMT COPB2 COPE CPNE6 CRB1
CRYBB1 CSTF1 DAG1 DAXX DCK DDR2 DEGS1 DNTTIP2 DSP DUSP3 EBP ECEL1 ECPAS EFNA4 EGFR EHMT1 ELAVL4 ELF4 ELMO1 ENPP1 ERBB2 ERG EYA2 FBXO11 FERMT2
FGA FGFR1 FXYD6 GABPB1-IT1 GABRR2 GAR1 GCAT GFI1B GLRA1 GMIP GP2 GRK3 GTF2A1 H2AC8 H2AZ2 H2BC5 HES1 HFE HLA-DMA HLA-DOA HLA-DRA HMGCS1 ID4 IGSF3 IKBKE
IL1B IREB2 ITCH KDSR KIFBP LAGE3 LDLRAP1 LINC01565 LRRC41 LSR MYL9 NR1H2 OXA1L OXCT1 PAICS PCM1 PLA2G4A POP4 PSMB10 PSME2 PTPN1 RTN2 SLITRK2 STAT5B STX1A
TBC1D31 TGFBR2 TIMM17B TMEM230 TNFRSF21 ZNF451

Gene list: CPC008 A375 24H-ncgc00182371-01-10.0
